Gene list: KBTBD2
Species: Homo sapiens
Database: Harmonizome dataset LINCS L1000 CMAP CRISPR Knockout Consensus Signatures
Description: kelch repeat and BTB (POZ) domain containing 2.  (NCBI Entrez Gene Database, 25948)
Link: https://ncbi.nlm.nih.gov/gene/25948
Set type: gene perturbation
Association: gene-gene associations by differential expression of gene A following perturbation of gene B
Measurement: gene expression by L1000 assay

Increased expression (250):
SSBP2, CXCL14, IFI27, PEG10, PROM1, SCGB2A1, GNAS, MAP7, GNAI1, CRABP2, FLRT3, SELENOP, RNASE1, FABP5, ASS1, TM4SF1, IFIT1, PXDN, CHGB, CDC20, CRYAB, TACSTD2, RETREG1, RRAGD, TPM4,
S100A14, TCTA, S100A8, POLR2I, MFAP5, LAMP3, DNMT3A, FOLR1, SCNN1A, LMO2, SPINK2, IL13RA2, ISG15, KLK5, F2RL1, MT1E, ARHGAP29, RHOB, GALNT14, GUSBP3, EMX2, HSPA1A, IFITM3, EFHD1, COG7,
ESR1, COBLL1, RAP1GAP2, PDZK1, DNAJC12, KRT18, RFTN1, CLTB, IMPA2, MEOX2, CDKN1A, IGLL1, SLC1A1, RET, ACAT2, DNTT, CRIP1, BBOX1, ZNF165, CYP4B1, TLR4, MRPL18, MT1F, ATF3, FABP4,
RGS5, SCGB1D2, ANXA3, RBMS1, VPREB1, CA2, TNIP1, FAR2, SCGB2A2, KCNE4, CYB5A, CPVL, MTUS1, DEFB1, CLU, GSTP1, PPP1R15A, H2AC6, KHDRBS3, SGCE, LAMP5, BEX4, S100A9, CEP15, QPRT,
HERC5, CITED2, CTSC, KLF6, PLAAT3, GUCY1A1, LRP2, RAPGEF5, CGRRF1, HOPX, PTHLH, CARMIL1, TTC39A, MT1HL1, VAMP8, NPTX2, ANGPT1, LSP1, WIPI1, SYT1, CLEC3B, RAB11FIP1, SULT1A1, IFI44L, SORL1,
HMOX1, ARHGDIB, EGFL6, MEN1, PPL, ABLIM1, MT1G, ADA, PCOLCE2, CSRP2, CPE, RRAD, MB, IFITM1, BHMT2, MVP, GPI, DKK2, RPS4Y1, GALNT6, MT1H, GSTM3, PEG3, CD200, B3GNT2,
PMAIP1, ADGRL2, TRIM22, TXNDC9, SH3YL1, RNF125, LAT2, HSPA2, OSBPL9, BCAT1, KL, PDGFD, FLI1, SNX7, HSPA8, SOWAHC, ISG20, TPBG, CACNA2D2, KRT19, ZNF91, CRK, FLT3, AGPS, PTGER4,
PELI2, IRX5, MAGI2, MMP1, MT1X, CFAP20, GAA, LMCD1, TOX, DNAJA1, FGF9, OXA1L, LIAS, KPNA2, ECM1, JPT1, ACP1, GAB2, NPY1R, TNFAIP6, IL33R, WASL, ST8SIA4, SLC39A8, ZNF573,
SUGCT, ERG, MX1, CRABP1, PPFIBP1, IFIT3, HILPDA, GASK1B, ZNF43, SLC12A1, KAZN, MGP, MT2A, LRRC17, GPC4, TANK, FN1, H1-2, IL1A, PELI1, NAT1, PDLIM2, SLC35G2, DCLK1, SMPDL3A,
GPX7, GPM6B, NPIPB3, GOLM1, QRSL1, FAM30A, ASPA, RSAD2, AOX1, NUDT9, MREG, VLDLR, LAMA2, AAMDC, GTF2E1, GCG, SERPINB2, BST2, PCSK1, AUTS2, MGAT4A, FZD4, IRF7, ASPN, SQSTM1

Decreased expression (250):
IKBKE, SCD5, TMEM158, GPX2, CYP1B1, MMP12, PRKCA, ZBTB18, PTCH1, SRC, JCHAIN, TCN1, TM9SF3, IL7R, SORBS2, VEGFA, NFE2L3, PID1, XIC, EPHB2, LGR5, OLFM4, KCNN4, TESC, PRAME,
FGFR3, SYNM, RXRA, TSPO, GOLGA8A, SERPINF1, ENAH, LUC7L3, LRP4, TNC, IRS2, SMC1A, TGM2, EIF5A, TRPM4, LEF1, HMGCS2, ABCC4, ACSL5, NDRG2, USP7, NUDT11, IGFBP1, NUCKS1, SIGLEC15,
TXNIP, PTGES, HP, DMBT1, SATB2, ENTPD6, GSDMB, ID1, WNT5A, TFF3, GABBR1, TAF15, CNN1, TBX3, GGA1, CHST2, CYP2C9, PXMP2, TMEM168, TCTN2, SORBS1, F5, RRBP1, CST3, ALOX5,
GZMB, SPINK1, PIK3R1, FOXF1, SPON2, MED13, ACADVL, COCH, CD2, GLUD1, NBL1, PLXNA1, NIBAN1, TP63, PRKDC, CHPT1, TTC3, ADAM9, HNRNPL, DES, CYFIP1, LTBP2, MEIS2, MARCKS, HEPH,
SSX2IP, EREG, FUBP1, DGKZ, MTMR11, ITGB4, C1R, SLC25A37, ID4, CYBB, TCF20, ACTN1, SRRM2, SEMA3C, SRGN, VPS16, DEFA5, VPS45, SRD5A1, TRIB2, EML3, TTC38, HDHD5, GZMA, CPS1,
FHOD3, HNRNPA3, ENC1, TNIK, ARHGEF12, MAT2A, HSD17B4, DUSP2, UAP1, PDZRN3, ZMIZ2, NISCH, DEFA6, CDK5RAP3, SLC26A2, TXLNA, PPP3CB, MAP3K5, GCLC, PGGHG, PYGB, CLCN3, DMD, CTNNB1, BIK,
LMNB1, COL15A1, PSMD3, OPHN1, PMM1, LTBP1, RIN2, PRRC2B, PDLIM4, RUBCNL, PLCB1, CES3, ERBIN, MEX3D, WDR7, ZNF266, NEK2, DEK, NEO1, GRB7, SERPINE2, WSB2, ERAP2, UGT2B15, PCP4,
SLIT2, MAD2L1, CHN1, IL2RB, TMEM106B, TPSAB1, EP400, CTSH, GSAP, UPK1A, TM4SF4, PRRC2A, TBCD, CCL4, CD8A, CNN3, SH3BGRL, IRS1, CCNL2, MMP7, PURA, SMARCA4, CRLF1, ELF3, DENR,
SSX1, SREBF2, ARFGAP3, IPO5, PLA2G7, PLPP3, CCL20, PIGR, PHLDA1, TMX4, LEPR, PLSCR3, DDAH1, EHBP1L1, SUN2, PTPN11, FBLN1, NSMF, GNPTAB, CCNF, ABCF1, ACO1, MIOS, BLM, TIMM9,
MED22, ABCC10, KANK1, SEC23A, ATP10B, ANAPC5, REG1A, MYH11, DYNC1LI2, DNMBP, WDR6, MICALL2, SUV39H1, REG3A, GPX4, PLCB3, FOLH1B, RRAGA, GCN1, LYST, PRF1, LBR, CD3E, SAMM50, PPIL2
